Organism: Homo sapiens
Source: Harmonizome dataset NIBR DRUG-seq U2OS MoA Box Gene Expression Profiles
Set type: drug perturbation
Association: gene-drug perturbation associations by differential expression of gene following drug perturbation
Measurement: gene expression by RNA-seq

Increased expression (1):
- CCNI (cyclin I)

Set: BE-64-ZN31_0.1uM
Dose=0.1uM, Enzalutamide, Androgen Receptor Antagonists targeting AR (Novartis, 15951529)
Link: https://pubchem.ncbi.nlm.nih.gov/compound/15951529
